Set: Card9-Associated Dectin-1 Dectin-2 Multivalent GSE133140 1
Species: Mus musculus
Database: Enrichr library RNAseq Automatic GEO Signatures Mouse
Study: GSE133140
Set type: genes differentially expressed between conditions of a GEO RNA-seq study

Up-regulated or higher (250):
Zcchc24, Hgf, Smagp, Vgll4, Slit1, Picalm, Gpr34, Atp8a1, Lrp6, Rasa1, Ulk2, Nacc2, Snx29, Wwp1, Fgd2, Appl2, Fcgrt, Kif13b, Kif21b, Zbtb4, Maged1, Frat2, Enc1, Iqgap2, Ahcyl2,
Entpd1, Niban1, Gas6, Rnase4, Mef2c, Stx17, Zfp90, Sh3pxd2a, Per3, Samd4, Daglb, Rgs10, Bbx, Nceh1, Nat8l, Aldh9a1, Fgd4, Ubxn7, Pltp, Rb1, Sgsh, Pde3b, Cbx7, Mr1, Pdgfc,
Cebpa, Cadm1, Tcf4, Dennd4c, Hpgds, Dhrs3, Reps2, Manba, Bend4, Frmd6, Lrrc45, Plscr4, Bmp2k, Dab2, Slc2a3, Gna12, Bmyc, Cables1, Plxnc1, Slc16a6, Arhgap18, Nipal3, Slc26a11, Abcb4, Antxr2,
Mertk, Atp6v0a1, Tbc1d16, Eef2k, Slc16a7, Fcho2, Maml2, Osbpl11, Tcf12, Gng2, Alms1, Cd28, Numa1, Peli2, Tec, Rab3il1, Accs, Ccng2, Dgka, Asph, B3galnt1, Slc2a8, Mib2, Engase, Dgkg,
Zfp512b, Trim47, Lsp1, Mis18a, Itgb5, Smpdl3a, Arhgap27, Abhd15, Txndc16, Sat1, Tmem37, Paox, Cd300ld3, Pisd-ps1, Abcc3, Gdpd5, Gatm, Dusp7, Ncapg2, Gcnt1, Sulf2, Ang, Maml3, Hnmt, Specc1,
Arhgap15, Hip1, Tfdp2, Rcbtb2, Man2a2, Mtmr10, Tpd52, Trf, Mbnl1, St6gal1, Foxo4, Heca, Csad, Zfp219, Rell1, Ago4, Pgap6, Dnajb14, Slc9a7, Jmy, Shisa9, Pros1, Nlrp1b, C5ar2, Rhoh,
Cdc42ep3, Vps39, Abhd12, Slc37a2, Slco2b1, Arhgap12, Gpr183, Rftn1, Ints6l, Zfp652, Abcd2, Trem2, Cpeb3, Ldhb, Rnf150, Selenop, Slc15a2, Man1c1, Trp53inp1, Ldlrad3, Tm6sf1, Crebrf, Tbc1d14, Oxr1, Arrdc3,
Slc9a9, Sox4, Adamts10, Cnr2, Kdm2b, Gpr146, Tbc1d32, Slc40a1, Wdr44, Zdhhc14, C1qc, Ap1s2, Abcg3, Thbd, Cdk19, Zfp398, Serinc5, Fli1, Plxdc2, Lrp5, Bcl2l11, Timp2, St8sia4, Adss1, Mtss1,
Crot, Camk1, Gab3, Ift172, Atxn1, Socs6, Cryl1, Ank, Fam110b, Rgs18, Ssh2, Cd5l, Pcmtd2, Cxcr4, Xylt1, Frat1, Slc46a3, Cd93, Mtus1, Capn2, Cnnm3, Ophn1, Rnf180, Ptger2, Efr3b,
Rubcn, Tmem191, C1qb, Tlr7, Pitpnc1, Mtr, Cttnbp2nl, Creb3l2, Pnpla7, Ing4, Dcaf6, Tgfbr2, Tef, Prkacb, Arhgap19, Itga6, Nt5dc2, Stab1, Mfsd6, Lpar6, Kif3a, Galc, Zbtb34, Zfp704, Rttn

Down-regulated or lower (250):
Rtp4, Ccr7, Tgtp2, Flnb, Enpp4, Xkr8, Gpr18, Stat1, Gm5537, Nod2, Comtd1, Pnp, Pgm2, Mvp, Rbpms, Slc25a44, Dram1, Rnd1, Ednrb, Trim30a, Bcl2a1d, Cxcl9, Smpdl3b, Dhps, Adamts14,
Oasl1, Prdx5, Gphn, C1ra, Nod1, Gbp6, Mlkl, Aldoa, Or2v1, Mreg, Parp14, Ube2e2, Igf2bp1, Irf7, Acss2, Sod2, Slc31a2, Mrpl54, Trim21, Serpina3g, Slc30a1, Tarm1, Slc2a1, Ext1, Scarf1,
Psmd10, Il1rn, Usp18, Aoah, Cltb, Spaca6, Cybb, Gda, Ttc39c, Nfkbib, Ube2l6, Fpr1, C1rl, Psmb9, Csf2rb, Ifi47, Trim30c, Tnfsf4, Tma16, St3gal1, Ly6i, Ninj1, Ddit3, Phf11b, Mvd,
Panx1, Cdc42ep2, Cd82, Zbp1, Tmbim4, Pstpip2, Clec4n, Prdx1, Cd274, Parp12, Gbp3, Usb1, Gbp2, Trip13, Inhba, Phf11d, Fpr2, Tmem132e, Pgam1, Calhm6, Flrt3, Ca13, Rgl1, Ifi205, Dcbld2,
Parp10, Blvrb, Rtn2, Zmynd15, Batf2, Irak3, Slco3a1, Slx4ip, Gys1, Rps6ka2, Mapkapk2, Pim3, Tap1, Trex1, Ass1, Exoc3l4, Gch1, Rasgrp1, Slc6a12, Gca, Rnaset2b, Mcoln2, Oasl2, Tnip3, Serpinb9,
Irgm1, Ifi203, Casp7, Plpp3, Nupr1, Adora2a, Oas1a, Tank, Ift57, Plpp1, Slamf8, Tmem178, Met, Mthfd2, Antxr1, Endod1, Neu1, Fdx2, Ikbke, Hvcn1, 4933430I17Rik, Gm12250, Relb, Psma5, Ptgir,
Slc16a3, Tubb4b, St6galnac4, Tor3a, Psmb10, Bcl3, Msantd3, Mfap3l, Isg15, Lrrc8c, Gsta3, Xaf1, Il4i1, Agrn, Pnp2, Dnajc10, Gsdmd, Olr1, Rgcc, Fas, Cd1d1, Fscn1, Ifi211, Hcls1, Tuba4a,
Src, Vasp, Zfp523, Vamp8, Plcxd2, Gss, Foxp4, Ogfr, Pgd, Nos2, Cfb, Clmp, Herc6, Tapbp, Gde1, Psmd8, Lrp11, Lrrc75a, Cd38, Slc12a4, Ccdc88b, Il2rg, Srxn1, Lgals3bp, Mocs1,
Stx11, Ifit1, Slc16a10, Nrp2, Socs1, Papss2, Dtx2, Acsl1, Ak4, Cd14, Tubg1, Clcn7, Agtrap, Cd302, Sgms2, Gbp7, Slc7a11, Gbe1, Gbp9, Mmp14, Coxfa4l3, Alas1, Nt5c3, Cebpb, Gadd45b,
Procr, Marcksl1, Slc2a6, Dtnb, Treml4, Ly75, Slc39a4, Pir, Cst7, Pcx, Tapbpl, Adhfe1, Igtp, Birc3, Ppfia3, Hck, Siglece, Rsad2, Ak2, Me1, Plscr1, Lmo4, Saa3, Nmi, Nqo1
